phenformin-21
Homo sapiens, Enrichr library Old CMAP

Set type: genes differentially expressed after treatment with a drug or compound
Resource: http://www.broadinstitute.org/cmap/

Up-regulated or higher (100):
FZR1, MRPS31, HLA-E, PLCG1, ZNF710, FASTK, PKNOX2, CACNG4, PDK2, TET3, PADI1, AVPR1B, PLSCR3, SIRPA, NFATC1, RRP7A, TMEM184C, SLC9A1, STXBP5L, CUL4B, VRK3, TRAM2, DELE1, CABIN1, NPRL3,
KMT2A, AGBL5, ABLIM1, MPV17, GPATCH2, EGR4, OLFM1, EIF2AK2, BAIAP2, SNX11, DDX17, GRK5, CHN1, YLPM1, SMAD3, MYO6, MYO9B, NOL6, PLAAT3, SBNO1, PRAF2, ZC3H13, HTR6, JPT2, ATOX1,
PLAUR, HMOX2, ITGB4, NLRX1, BBLN, MXRA7, NELL2, DYRK3, TLE1, GAS7, CLEC1A, YIPF2, CCSER2, SAG, GGA1, CHAF1A, GSK3A, SLC13A3, STRN4, TBL1X, SHFL, EVPL, POMT1, TRPV1, CHRM4,
TMEM176A, ARNT, SNX6, RECQL5, TNFRSF21, TRIO, GTPBP2, DDIT3, AP1S1, SLC23A2, HCG2P7, WWOX, NDRG3, TRMT2A, SBNO2, SEZ6L, B4GALT7, TGM2, PBX1, RAB5C, CIC, TFDP2, EGFL7, KCTD2, THTPA

Down-regulated or lower (100):
- ABHD18 (abhydrolase domain containing 18)
- ADRA2B (adrenoceptor alpha 2B)
- AGPAT3 (1-acylglycerol-3-phosphate O-acyltransferase 3)
- AGRP (agouti related neuropeptide)
- AMPD1 (adenosine monophosphate deaminase 1)
- ANXA2P3 (annexin A2 pseudogene 3)
- ASB9 (ankyrin repeat and SOCS box containing 9)
- ATP6V1G2 (ATPase H+ transporting V1 subunit G2)
- BAGE (B melanoma antigen)
- BBC3 (BCL2 binding component 3)
- BDH1 (3-hydroxybutyrate dehydrogenase 1)
- BICDL1 (BICD family like cargo adaptor 1)
- CADPS2 (calcium dependent secretion activator 2)
- CALB2 (calbindin 2)
- CCL19 (C-C motif chemokine ligand 19)
- CD177 (CD177 molecule)
- CD5 (CD5 molecule)
- CDIPT (CDP-diacylglycerol--inositol 3-phosphatidyltransferase)
- CHFR (checkpoint with forkhead and ring finger domains)
- CNKSR1 (connector enhancer of kinase suppressor of Ras 1)
- CNMD (chondromodulin)
- COQ4 (coenzyme Q4)
- CTAGE9 (CTAGE family member 9)
- DCAF10 (DDB1 and CUL4 associated factor 10)
- DLST (dihydrolipoamide S-succinyltransferase)
- ERN2 (endoplasmic reticulum to nucleus signaling 2)
- EXOSC9 (exosome component 9)
- FCN3 (ficolin 3)
- FGR (FGR proto-oncogene, Src family tyrosine kinase)
- FHL3 (four and a half LIM domains 3)
- FKBP2 (FKBP prolyl isomerase 2)
- FKBP6 (FKBP prolyl isomerase family member 6 (inactive))
- GAPDHS (glyceraldehyde-3-phosphate dehydrogenase, spermatogenic)
- GATC (glutamyl-tRNA amidotransferase subunit C)
- GDF3 (growth differentiation factor 3)
- GK2 (glycerol kinase 2)
- GSTCD (glutathione S-transferase C-terminal domain containing)
- H2BC7 (H2B clustered histone 7)
- HINFP (histone H4 transcription factor)
- HSD17B3 (hydroxysteroid 17-beta dehydrogenase 3)
- IGF2BP2 (insulin like growth factor 2 mRNA binding protein 2)
- IL10RB (interleukin 10 receptor subunit beta)
- IL13 (interleukin 13)
- IL7R (interleukin 7 receptor)
- KIF20B (kinesin family member 20B)
- KIFC1 (kinesin family member C1)
- KRT2 (keratin 2)
- LZTS3 (leucine zipper tumor suppressor family member 3)
- MEFV (MEFV innate immunity regulator, pyrin)
- MINDY1 (MINDY lysine 48 deubiquitinase 1)
- MMP25 (matrix metallopeptidase 25)
- MNMIP1 (manchette microtubule inner protein 1)
- MOK (MOK protein kinase)
- MPHOSPH8 (M-phase phosphoprotein 8)
- MT1H (metallothionein 1H)
- NCAPH (non-SMC condensin I complex subunit H)
- NDST2 (N-deacetylase and N-sulfotransferase 2)
- NEUROD4 (neuronal differentiation 4)
- NMNAT2 (nicotinamide nucleotide adenylyltransferase 2)
- NPFFR1 (neuropeptide FF receptor 1)
- NPPA (natriuretic peptide A)
- OCLM
- OR2H1 (olfactory receptor family 2 subfamily H member 1)
- PCYOX1 (prenylcysteine oxidase 1)
- PDZD7 (PDZ domain containing 7)
- PFAS (phosphoribosylformylglycinamidine synthase)
- PLCXD1 (phosphatidylinositol specific phospholipase C X domain containing 1)
- POLA2 (DNA polymerase alpha 2, accessory subunit)
- PPCDC (phosphopantothenoylcysteine decarboxylase)
- PRCP (prolylcarboxypeptidase)
- PRODH (proline dehydrogenase 1)
- PRSS2 (serine protease 2)
- PXDC1 (PX domain containing 1)
- RAI14 (retinoic acid induced 14)
- REM1 (RRAD and GEM like GTPase 1)
- RGSL1 (regulator of G protein signaling like 1)
- S100A1 (S100 calcium binding protein A1)
- SETD1A (SET domain containing 1A, histone lysine methyltransferase)
- SLC2A6 (solute carrier family 2 member 6)
- SLC67A1-AS (SLC67A1 antisense RNA)
- SLN (sarcolipin)
- SOD3 (superoxide dismutase 3)
- SQOR (sulfide quinone oxidoreductase)
- STT3A (STT3 oligosaccharyltransferase complex catalytic subunit A)
- STUM (stum, mechanosensory transduction mediator homolog)
- TAF12 (TATA-box binding protein associated factor 12)
- TARBP1 (tRNA guanosine 2 -O-methyltransferase TARBP1)
- TCN1 (transcobalamin 1)
- TFAP4 (transcription factor AP-4)
- TGFB1I1 (transforming growth factor beta 1 induced transcript 1)
- TMCC2 (transmembrane and coiled-coil domain family 2)
- TMEM187 (transmembrane protein 187)
- TMEM40 (transmembrane protein 40)
- TNFRSF13B (TNF receptor superfamily member 13B)
- TRAC (T cell receptor alpha constant)
- TSPAN5 (tetraspanin 5)
- VIM (vimentin)
- WNT16 (Wnt family member 16)
- XRCC2 (X-ray repair cross complementing 2)
- ZNF516 (zinc finger protein 516)
